ZNF764
Homo sapiens, CM4AI KOLF21J CRISPRi Gene Perturbation Atlas, Harmonizome

Up-regulated genes (182):
MESP1, QRFP, SIM2, HTRA4, ATOH8, TTC9B, ANKRD2, PRM1, WEE2, OTP, GSG1, MS4A3, BTNL2, THAP6, IL10RA, HAO2, IFT80, HAS1, PTF1A, FFAR4, COX7B2, ABCA4, OR51M1, BCOR, TBC1D10C,
EIF1AD, SCRT1, DTL, NR1I3, EXOC3L4, GPRC5C, C7orf33, IRX5, CDR2, OR9Q1, GAL3ST2, PROKR1, CDH5, TMPRSS4, IYD, OR52A5, SELL, UBTD1, TAS2R5, PXN, HIC1, ALX4, LRRC72, TCEA3, FIGLA,
SLC1A2, SCG2, GSTT2, SND1, PPP1R14D, PIK3CG, ZNF468, CACNG3, SMYD1, SFI1, GBX1, CETN2, FAM177B, NKX6-2, C11orf87, EZHIP, BHLHA9, FOSB, FMOD, FAM81B, CRYGA, OPN4, GATA1, AKR7L, SLC6A18,
MLN, LTF, TSPAN32, ABCG5, DYNAP, FREY1, CCDC17, CCR3, IRX4, CHRND, SCN3A, PDYN, FBP2, APBA2, C5orf46, TRMT11, ALDH6A1, MGP, FBXO11, KCNA1, CIROZ, CFI, NR1H4, TPH1, NEU4,
EVPLL, LMNTD1, CHRNA1, HOMER1, ATP2B1, SLC6A6, SNAP91, RGS11, IFNL1, AOC1, DNAAF6, FGF9, ERLN, ALDOB, SCAND1, XPO7, GDF6, SH3TC2, DIPK1C, TRH, CLEC20A, TMEM218, TMED10, GP1BB, TFRC,
PATE2, CASKIN1, SEC14L3, NR0B1, THSD1, OPRL1, OR2T8, BRICD5, TUBB2A, TF, CCDC87, TRIM60, PCDHGA2, CCNA1, NATD1, DNAJC25, RETNLB, IZUMO3, CDHR5, OPA3, USH1G, WFDC10A, PGM5, CTSF, PTK6,
OPRK1, VTN, KCNJ15, CD19, SPATA31E1, ABCA8, TM4SF1, CEP295NL, STARD7, TRIM15, NPR3, KCTD3, CAVIN1, WASHC2C, DOCK2, APLNR, SLITRK1, KNG1, UBE2T, TMPRSS11A, CFAP68, MAP7D2, NPIPA8, C9orf57, RHAG,
CHIT1, LEUTX, TOMT, SPATA31C2, CD28, IGFL2, MYPN
